Set: CPC018 MCF7 24H-butein-10.0
Species: Homo sapiens
Database: Enrichr library LINCS L1000 Chem Pert
Set type: genes differentially expressed after treatment with a drug or compound
Resource: https://clue.io/

Up-regulated or higher (36):
- MISP (mitotic spindle positioning)
- ERLIN1 (ER lipid raft associated 1)
- IFT122 (intraflagellar transport 122)
- LOXL1 (lysyl oxidase like 1)
- APBB2 (amyloid beta precursor protein binding family B member 2)
- AASS (aminoadipate-semialdehyde synthase)
- PTK2B (protein tyrosine kinase 2 beta)
- IL16 (interleukin 16)
- SMAD3 (SMAD family member 3)
- YME1L1 (YME1 like 1 ATPase)
- ADRA1A (adrenoceptor alpha 1A)
- BBS4 (Bardet-Biedl syndrome 4)
- CDHR1 (cadherin related family member 1)
- B3GALT1 (beta-1,3-galactosyltransferase 1)
- C6orf62 (chromosome 6 open reading frame 62)
- PLPBP (pyridoxal phosphate binding protein)
- NR0B1 (nuclear receptor subfamily 0 group B member 1)
- F13B (coagulation factor XIII B chain)
- SYNGR3 (synaptogyrin 3)
- ANK1 (ankyrin 1)
- BAZ2A (bromodomain adjacent to zinc finger domain 2A)
- TFCP2 (transcription factor CP2)
- ALDOB (aldolase, fructose-bisphosphate B)
- TBC1D1 (TBC1 domain family member 1)
- TIMM9 (translocase of inner mitochondrial membrane 9)
- MBNL2 (muscleblind like splicing regulator 2)
- LMO4 (LIM domain only 4)
- DICER1 (dicer 1, ribonuclease III)
- BNC2 (basonuclin zinc finger protein 2)
- ZNF148 (zinc finger protein 148)
- ERGIC3 (ERGIC and golgi 3)
- BTF3P11 (basic transcription factor 3 pseudogene 11)
- KATNA1 (katanin catalytic subunit A1)
- MPZL1 (myelin protein zero like 1)
- EPN2 (epsin 2)
- NR0B2 (nuclear receptor subfamily 0 group B member 2)

Down-regulated or lower (25):
ACTB, AK2, ALDH3B1, BLK, CAPRIN1, CASP10, CAV1, CCPG1, CDC14B, CES3, CHD7, CHKB, DUSP3, ELK1, FEZ2, FTSJ1, GTF2E2, HMGCS1, KIFBP, KLF3-AS1, LSR, MIF, MYL9, NET1, STAT5B
